GSTCD
Homo sapiens, Harmonizome dataset CM4AI KOLF21J CRISPRi Gene Perturbation Atlas

glutathione S-transferase, C-terminal domain containing.  (NCBI Entrez Gene Database, 79807)

Set type: gene perturbation
Association: gene-gene perturbation associations by differential expression of gene A following perturbation of gene B
Measurement: gene expression by RNA-seq

Increased expression (290):
OVGP1, HAS1, ARMC12, ADAMTSL1, TDRD6, AOC3, LAMP3, NIPSNAP3B, RBFOX1, ALX1, TRPV3, CD96, MID2, ELMO3, DPF3, SPN, LRRC31, SP140, C11orf87, CRB1, ZPLD1, RAB40A, H1-1, MPZL2, OPTC,
RNF112, FAM151A, WNT4, LOC124902436, MAP1B, ZPBP, IFT70B, NPPC, ECM1, GMNC, CCN3, CFAP119, DPPA3, PCDHGA12, MECOM, CEP295NL, WNT3A, OLIG3, PTGS1, DGAT2L6, CACNA1F, RPS12, HGD, TM4SF1, CCNB3,
SIRPB2, DUSP10, OLIG1, FOLR2, CLEC5A, OCSTAMP, LACTBL1, MEIKIN, DLL4, NPIPA8, NAA11, ACOT12, OR4D9, OVCH2, CD68, OR7A17, ASPA, GMFG, GIMAP2, FBLN5, PTGFR, THRSP, ARSI, PTGER4, FSCN2,
MS4A15, HCRTR2, OR9H1, PDF, TMPRSS3, TMEM190, LOC107986837, ARL14EPL, PRDM7, CDKL4, WNT9B, SHC4, ARHGAP15, RASAL3, HBG2, ROPN1L, LINC02798, C1orf202, H3C14, OR52P1, LY6L, CPHXL, H2AC1, ALKAL1, CCDC187,
CCDC198, H2BC1, PGC, TLR7, TMPRSS11D, HRH1, KLRC1, NAPSA, DNAJC5G, SLC6A3, CHRND, SLC26A7, RXFP4, CTRC, SERPINA11, TMEM212, GPR4, TLR2, TACSTD2, CYP3A4, OR8D4, AXDND1, CLIP4, HPR, MAGEB3,
NKX2-6, OR2A5, OR2A1, OR51G2, SP5, CLCA1, ANKRD63, RTBDN, HPD, FIBIN, ENTPD2, C2CD4B, PCDHGA2, NUPR1, WNT7B, MCCD1, CXCR6, CXCR4, RNF224, NPAS4, CMPK2, MAEL, ABCA13, TBC1D28, TOPAZ1,
PRND, SHOX2, VNN1, EVPLL, ISL2, SDS, LGALS14, NKX6-3, SLA, TSPAN16, ARHGAP40, ACSS1, SMPD3, TP53I3, BTG4, NT5DC4, EPHA5, TEKT2, KISS1, THBD, ERMN, KLK5, UTS2R, PTPN20, MESP1,
CRYBA4, TG, UPK1A, NMUR2, TRAF1, IFITM10, NMUR1, OR2B11, LANCL3, ERAP2, GAD1, NLRP7, ACADL, PNLDC1, PRSS21, TMEM86B, ST8SIA4, SERPINC1, TRPM8, ADAM20, MMP12, CLCA4, NIPBL, CYP2F1, SCUBE2,
CALB2, PAFAH1B3, PDZRN3, TNFRSF21, SLC25A6, INTU, UBE2V2, SIRAL2, GRN, MYO1E, USP13, CRABP1, H2AC14, FAM227A, LAMA2, UBQLN2, TMEM63C, F12, ROBO2, SERPIND1, KIF5C, THOC7, GEMIN8, SHLD3, RAN,
TBC1D30, MEOX2, LBP, OR6A2, NPB, ERC1, C19orf81, FGF12, MARCKSL1, MIEN1, TPK1, EHD2, ZYG11A, FBXO8, MOB3B, CPNE7, ACSBG1, STMN1, FTH1, ANKRD12, SURF2, KHDRBS1, CFAP210, FOXO1, ZNF385D,
ZNF407, GABRA5, TOMM40, FLOT1, FTL, POLL, KCTD1, LYSMD4, LRRC41, NMB, LRRC51, NTRK3, ANKIB1, PKD2L2, TCEAL5, NPSR1, CNTN1, IFI30, RAB13, TMEM80, DHX15, ZNF256, TRPM3, CTSB, XPR1,
TBL1XR1, ALG14, S100A13, PRKCB, NTF3, CERS5, TSPAN3, CLMP, PTDSS1, MAD2L2, RSBN1L, TMEM276, IFITM1, COX18, SOX3

Decreased expression (140):
CHST4 E2F2 DUOX1 TMEM221 PSD C5 POU2F3 CCDC163 ZIC1 BEST4 PNPO CFAP46 PTEN KCNK6 SLC25A10 CCDC18 GLE1 GFRA2 CR1 PLPP2 NKAIN3 NFKBIE PBX3 OXCT2 PRSS36
SHD RAB24 ERAS UPK3A TDRD1 VPREB3 ARHGAP36 PYGM HPCAL4 POLR2J2 RNASE1 COL17A1 ABO TEKT3 PLD6 AMH LRRIQ3 GPR146 ZAN GOLGA6L7 TAFA3 LRRC26 CD37 DNALI1 ENG
PIK3R1 NRG3 F11R CELF1 DMXL2 MFN2 ZNF669 GPR157 WFIKKN1 RAB21 ARHGEF9 GOT2 CHST6 MELTF PABPC5 F3 RP1L1 KCTD4 GALNTL6 FAM53C POFUT2 ATF7 BRSK1 PSMD9 KIRREL1
CPNE8 TSEN2 UBE2O MBD4 ZNF761 PRIM1 CSNK2A1 GGT1 BCL2L2 CLBA1 IFI27 BACE2 RECK ARRB1 FAM20A NME9 RBM4 TAPBP DPY19L4 BTBD8 PRR5 R3HCC1 RGPD8 GLS2 ADCY2
EFCAB5 GLI2 ZNF555 GINS3 ZUP1 HELLS PHF20L1 ABHD12 TVP23B ARID4A TERT ACAD9 VEPH1 SH2D3C PPP2R2A ZNF146 GALNT11 CCDC91 H3-3B ARHGAP6 DUSP22 CCL28 TEX10 PRPF8 TAMM41
FAM219B INHBE TBC1D12 RAD23B PLEKHA7 USP8 DST TRIM71 RPL36 SVIL CKAP4 PRR5L AKAP9 TBKBP1 TMEM255B
